Organism: Mus musculus
Source: Enrichr library RNAseq Automatic GEO Signatures Mouse
Set type: genes differentially expressed between conditions of a GEO RNA-seq study

Up-regulated or higher (250):
Tnfaip6, Tut7, Rbm18, Zfp143, Ctdspl2, Ammecr1l, Zfp963, Zfp595, Atf4, Clk3, Cish, Ccdc180, Zfp773, Zfp110, H2-K2, Fnbp4, Arhgef3, Trim72, 2310057M21Rik, Ythdf1, Slc25a25, Zfp346, Mettl25, Neurl3, Pde4b,
Gabpb1, Dcp1a, Zfr, Cd83, Topors, Ikzf5, Zfp719, Arid5a, Csf2, Zfp746, Ppil4, Zfp217, Jun, Amotl2, Bpifb6, Ppp1r15a, Sdc4, Eed, Gpkow, Clk4, Med26, Gadd45a, Senp1, Zkscan1, Pggt1b,
Ier5, 2610005L07Rik, Ier2, Mybl2, Lsmem1, Maff, Errfi1, Zfp939, Ifrd1, Btg1, Zbtb43, Nr1d1, Plk2, Ddit3, Zfp672, Rnf39, Junb, Creb3l4, Nufip2, Phlda1, Spty2d1, Kctd3, Cog3, Cpne1, Mcm10,
Arnt, Dido1, Tnfaip3, Arl4d, Pip5k1a, Epc1, Tra2b, Abhd16b, Pim3, Ccnt1, 2410004B18Rik, Surf6, Ice2, Birc3, Zscan26, Zfp959, Rbpjl, Pibf1, Epc2, Efl1, Prpf6, Zfp868, Stard13, Phc3, Relb,
Ubox5, Rad52, Rsf1, C9orf72, Zfp111, Zfp748, Mdm2, Ccnt2, Cflar, Klf6, Yod1, Sde2, Btg2, Asb1, Icam1, Dusp1, Dyrk1a, Peli1, Chka, Secisbp2, Zfp81, Il1b, Rel, Elf1, Zbtb24,
Pias1, Gzmm, Zfp407, Pogz, Rlf, Chd2, Gmeb2, Zfp809, Nktr, Iws1, Brd2, Zfp426, Cxcl2, Atf3, Wac, Snhg16, Usp49, Sf3b3, Zfp84, Tox4, Rbm39, Fst, Ppp1r10, Egr1, Hmgcr,
Prr14l, Hnrnph2, Acod1, Csrnp1, Ercc8, Wsb1, Pank4, Zkscan6, Zfp36, R3hcc1l, Nabp1, Gm43058, Svil, H2bc6, Arid4b, Sertad1, Rbm5, Adnp2, Epha2, Thbs1, Ier3, Nr6a1, Rassf1, Rcan1, Ddx5,
Zfp869, Zbtb46, H4c9, Ccnl1, Resf1, Rnd1, Skil, Pcf11, Ikbke, Zbtb2, Zfp113, Dclre1b, Lct, Kif17, Lcmt2, Bclaf1, Rnd3, Ing3, Alkbh1, Zfp119b, Rlim, Gm20716, Gem, Zbtb6, Coq10b,
Morc2b, Riok1, Supv3l1, Kansl1, Tlk2, Nfkbia, Cpsf7, Polr2m, Emsy, Hnrnpc, Zfp867, Brd8, Tti2, Dhx8, Tnfrsf12a, H3f3b, Zfp212, Pdcd7, Smad7, Lin52, Zfp410, Morc3, Dusp8, Setd5, Ythdc1,
Fbxo28, Ptpn2, Actg1, Zfp747, Fos, Plk3, Prpf39, Tnf, Hexim1, Snip1, Pip5kl1, Smndc1, Cdk12, Chmp4c, Kat5, Lipg, Zfp275, Sgk1, Kctd5, Rsrc2, Unk, Tcim, Taf8, Zscan22, Clk1

Down-regulated or lower (250):
2310022B05Rik, 5730409E04Rik, Abca3, Abcc5, Adgre1, Adgre5, Adgrl2, Ado, Ago1, Ahnak, Akt1, Aldh1a1, Aldh5a1, Alg5, Alox5ap, Amer1, Anapc5, Angel1, Ankrd13b, Ankrd27, Anxa6, App, Arhgdib, Arl4c, Atp23,
Axl, B4galnt1, B4galt6, BC021891, Bicc1, Bltp2, Bltp3a, Bok, C1qa, C1qb, C1qc, C3ar1, C5ar1, Calm3, Cbx2, Ccdc107, Ccl6, Ccnd1, Ccne1, Ccnj, Cd207, Cd276, Cd300ld, Cd5l, Cd74,
Cds2, Chst14, Ckb, Clec4f, Clec4n, Clptm1l, Clu, Cnnm3, Coro1a, Crip1, Csf1r, Ctss, Cyth4, Dag1, Ddah1, Dennd11, Dgcr8, Dhrs7, Dock5, Dolk, Dtx4, Eef2k, Eeig2, Entpd4, Entpd4b,
Entpd6, Ephb4, Esm1, Evc2, Exoc8, Fabp7, Fam20b, Fam234a, Fbxl20, Fcer1g, Fcgr2b, Fcgr3, Fcna, Fkbp9, Flt3l, Folr2, Frat2, Fuca1, Fxyd5, Fzd4, G0s2, G6pc3, Gars1, Gas6, Gdpd3,
Gdpgp1, Get1, Gins4, Git1, Gm12258, Gm2a, Gna11, Gna12, Gnptab, Gusb, H2-Aa, Ppox, Hebp2, Hectd3, Hps6, Hyal2, Ifi27l2a, Ifi30, Ifrd2, Igfbp4, Igkc, Incenp, Itgb2, Itgb5, Itm2b,
Itpripl1, Kat14, Elk3, Klf13, Klhl42, Laptm5, Lgals1, LHFP, Lrrc25, Ly86, Lyrm9, Lyz2, Maged2, Mansc1, Marco, Marf1, Marveld1, Mfsd6, Mgat4b, Miga2, Mlec, Mmrn2, Mob3b, Mpnd, Ms4a6d,
Msr1, Psap, Mxd4, Myo7a, Nbeal2, Nckap1l, Nde1, Nectin1, Nicn1, Nol4l, Cnp, Ear2, Nras, Pacs2, Pbk, Pck2, Pcolce2, Pdp2, Pira2, Pirb, Plbd1, Plp2, Plpp2, Pmepa1, Psat1,
Ptgs1, Pxdn, Rab29, Rac2, Ralbp1, Ralgps2, Rassf7, Rbms2, Rcan3, Rcc2, Reep4, Rhebl1, Riox2, Rps6ka1, Samd10, Sdc3, Serpinb6a, Sigirr, Sirpa, Slamf9, Slc19a1, Slc25a23, Slc29a3, Slc35b4, Slc38a10,
Slc3a2, Slc46a1, Slc50a1, Slc7a8, Slc9d1, Snn, Ssx2ip, St6gal1, St6galnac6, Steap2, Sulf2, Svip, Syde1, Tbc1d2b, Tfdp2, Tgfbi, Timp2, Tlnrd1, Tmc6, Tmed3, Tmem176a, Tmem176b, Tmppe, Tmsb4x, Tnfrsf21,
Tpm3, Tprn, Tram2, Tspan17, Tubb5, Twnk, Txndc5, Tyrobp, Uaca, Ube2r2, Usp46, Vamp5, Vim, Vnn1, Vsig4, Wdfy4, Wdtc1, Wfdc17, Wipi1, Ybx1, Ybx3, Zbed3, Zbtb14, Zbtb42, Zfp251

Set: Coupled Decay Shapes Temperature-Dependent GSE158882 1
Study: GSE158882
